# ZNF431

Organism: Homo sapiens
Source: CM4AI KOLF21J CRISPRi Gene Perturbation Atlas, Harmonizome

Up-regulated genes (175):
TLR1, GH2, SHBG, TNFSF13B, ZNF787, PAGE2B, SLC22A6, HLF, ZNF516, GNL2, TEX29, ACOT12, SHE, CTTNBP2, TMIGD1, ID3, TBX20, GLYATL1, LIPH, TAMALIN, SF3B2, LINC02798, F2RL2, ACSL5, GGTA1,
MYLK2, GBX2, NHLRC3, MAVS, CLCN7, TCEA3, DPF3, ALKAL1, HS3ST2, ADAM2, ANKS4B, RHBDD2, DAPK3, ITIH2, GSTM5, FATE1, GOLGA6L7, MCMDC2, AIFM3, ERN1, PMVK, PAX3, IRAK1BP1, PLCZ1, ASTE1,
KLK12, FOXP3, CORO2B, C9, SLC6A20, SLC28A2, H2BW1, FABP3, CEP295NL, EGR2, SMPD3, POU5F2, HSPH1, CFAP53, SMARCC1, POGLUT3, WT1, ABCD2, UFSP1, A1CF, BTG4, CD22, CRB1, TTLL10, TPPP2,
C10orf90, HTR1B, TRPC5OS, MTG1, ZPBP, SYTL4, OR10G3, PKLR, AKR1C2, CATSPER2, SDSL, CYP4A11, NWD2, AQP7, CYP2B6, SPDYC, SCGB3A1, DLL4, ADAM20, F7, TBKBP1, CLEC2A, SLITRK1, CTAGE4, TRRAP,
ZBED6, FADD, LRRC32, TIGD3, PRRC2C, SULT2A1, SGPP2, USP50, DSCAML1, PYDC1, SPOCK2, KCNC2, TIMM10, PTPN22, AMER2, FAM240C, GOLGA8N, CACNG3, ACOX1, CEBPD, DDTL, PCDHB10, OR5V1, HES2, PMIS2,
ANGPTL8, SKOR2, RDH8, ANKRD53, OR3A1, GSAP, UNC119, PRR15, DBH, LOXHD1, DDX4, MEPE, RBP4, KLHL22, COL21A1, TMPRSS11D, KCNE1, KIF4A, ICAM5, CLCA2, CEACAM8, FBXO40, TMEM275, ALX3, IRX2,
LYG2, PRICKLE4, DUSP29, CD6, MYADML2, CCDC83, SSMEM1, FAM217A, CBX4, FIMP1, BSND, ACE2, CELF3, AMER3, TTC31, KCNT1, AQP8, OVGP1, EMCN, MRPS9, CAMKMT, SAMD5, MS4A15, TMEM205, EOMES
